# Islet Function Prolactin Pregnancy GSE156774 1

Organism: Mus musculus
Source: Enrichr library RNAseq Automatic GEO Signatures Mouse
Set type: genes differentially expressed between conditions of a GEO RNA-seq study

Up-regulated or higher (250):
Sv2c Tub Esr1 Hcrtr1 Adcyap1r1 Slc19a2 Bend5 Stmn2 Adgrb2 Lynx1 Tox2 Rab15 Eef1a2 Pirt Tnfrsf10b Trim66 Clgn Bax Map3k20 Msrb3 Chrna7 Ncs1 Pde2a Colq Chrm1
Stmn4 Slc10a4 Zcchc24 Gng2 Fbln5 Layn Mtus2 Nwd2 Spock3 Trpv4 Ptgs1 Mecom Bean1 Hand2 Sh3bp5 Elavl2 Caln1 Ass1 Obscn Tubb2b Arpp21 Hspb7 Tubb4a Rtp1 Plekhg1
Fstl5 Adcy2 Dkk3 Fcgr2b Cadm1 Nrsn1 Vcam1 Ptgir Lsamp Gc Fam217a Prph Gm8237 Sptb Epas1 Thy1 Cd59a Dclk3 Stac2 Stac Cadm3 Frmpd1 Areg Phox2b Smoc1
Jam2 S1pr3 Ccng1 F2r Lepr Plcd3 Prkch Etv1 Napb Pde4d Kif26a Fam110d Celf5 Uchl1 Kcnq2 Slco2b1 Clec2d Gpr20 Syt17 Timp3 Lpar4 Fxyd7 Atp2b3 Islr2 Alk
Cntn2 Cacna2d3 Parm1 Rnf144b Slit2 Reep1 Dclk1 Slc5a7 Cfh Slc45a1 Dlg2 P2rx2 Nlrc5 Sorcs2 Pigr Mctp2 Kcnq3 Kcnk3 Timp2 Galnt13 Nsg1 Pianp Rbfox1 Sorbs3 Chat
Maml2 Gfra2 Sprn Ms4a6d Phox2a Kif5a Nat8l Syt6 Or51e2 Nsg2 Rab3c Ryr2 Cyria Dab1 D030025P21Rik Plpp1 S100a6 Stum Slc2a3 Begain Scn3b Fam131b Sncg Cd9 S1pr4
Fgf13 Chrna3 Sult4a1 Oprl1 Gria4 Cd81 Plscr4 Nrg3 Igfbp4 Nrsn2 Astn1 Inka2 Lims2 Dglucy Gpr22 Htr3a Ampd3 Kcnj3 Polk Fam13c Fcgrt Eda2r Galnt17 Nostrin GM10800
Tgfbr2 Kcnc4 Slc7a3 Slc18a3 Cend1 Cyp2d22 Sulf2 Smad9 Akap12 Tgm2 Adgrl4 Slc6a15 Sema3f Adap1 Iqub Tubb3 Ano3 Hpcal4 Apod Bcan Large1 C1ql2 Gfra1 Gm21983 Glipr2
Snhg11 Stx1b Exoc4 Ca12 Hk1 Rasgrf2 Slc43a3 Dnm1 Klf2 Dpysl3 Fli1 Chl1 Kcnq5 Cnksr2 Pcdh7 Aqp1 Ace2 Igf2 Gm6136 Phf24 Rspo2 Prss23 Cdkn1a Ache Elavl3
Faim2 Zbtb46 Cntnap5a Adgrb1 Col8a2 Nefl Trpv2 Basp1 Cplx1 Nos1 Hpca Apba2 Hpgd Acot7 Id1 Phlda3 Bmp3 Pcdhga2 Icam1 Syt1 Ndrg2 Bend6 Esam Ptpro Avil

Down-regulated or lower (250):
5031439G07Rik, Aass, Loricrin, Ackr3, Adamts1, Adra2a, ADSS, Agbl4, Aida, Alkbh7, Alms1-ps2, Aopep, Apln, Arhgef17, Atf5, Atp2a1, B3glct, B430218F22Rik, Bag2, BC022687, Bltp3b, Btbd17, C2cd4a, Capn9, Carmil3, Cbarp,
Ccdc138, Ccnd1, Cd300ld3, Cdhr1, Cdk2ap1, Cdkl2, Cdkn2c, Ceacam10, Cep192, Cerk, Cibar2, Cited4, Cldn23, Cldnd1, Clec12b, Cntrob, Crb1, Ctsk, Cyb561d2, Cyb5b, D5Ertd579e, D930020B18Rik, Decr2, Degs1, Desi1,
Cit, Dhrs4, Dio1, Diras2, Dmpk, Dnai2, Dnajc24, Dnal4, Dusp10, Dusp4, Dynlt1f, Ech1, Efcab7, Eid1, Elavl4, Emb, Epb41l4a, Fa2h, Fam151a, Fbxl2, Fbxo6, Fcna, Fhdc1, Fhit, Fmo1,
Fmo4, Foxn1, Foxred2, Galnt14, Gas2, Gch1, Gcsh, Ggact, Gm10108, Gm10182, Gm10509, Gm10941, Gm12397, Gm14117, Gm20479, Gm21742, Gm21981, Gm27029, GM42641, Gm44911, Gm5265, Gm7862, Gmpr, Gpd2, Gpr158,
Gpr45, Gpx2, Grip1, Grm4, Gtf2i, H2ac5-ps, H2bc4, Hadh, Hpgds, Hps1, Hs3st6, Hsh2d, Idh2, Ift80, Ift81, Igfbp5, Il17re, Il2ra, Ing2, Inpp5j, Ins2, Itgb3bp, Itpkb, Izumo4, Kcnab3,
Kcnj12, Kctd9, Kdg4, Mafa, Kntc1, Krabd5, Larp1b, Lars2, Leng9, Lonrf3, Lrp8, Lrrc27, Lrrc38, Lyset, Lysmd2, Macrod2, Mcm8, Mcoln3, Mgrn1, Mid1, Moap1, Mpp3, Mrpl36, Msln, Msmp,
mt-Co2, Myh7b, Myo3a, Nabp1, Neu1, Nos2, Npr1, Nr1i2, Nr4a1, Osbpl6, Otoa, Pacc1, Papss2, Pde6d, Pdia5, Pdp1, Pdzd11, Pgap6, Pin4-ps, Plk3, Plrg1, Ppat, Ppm1b, Ppm1h, Ppp1r1a,
Ppp1r37, Ppp1r42, Prkab1, Prkar2b, Prss53, Psd4, Psenen-ps, Ptpn11, Pycr2, Qpct, Qsox1, Rap1gap2, Rassf10, Rgs3, Rhd, Ripply3, Rita1, Rpia, Rpl13-ps6, Rps6ka6, Rsrc2, S100a10, Scnn1b, Siah2, Siglech,
Slc14a2, Slc15a2, Slc25a25, Slc2a2, Slc35d3, Slco1a6, Snapc5, Spata17, Srd5a3, Stk32b, Stxbp5l, Syce1, Sytl4, Taf7, Tbc1d4, Thsd4, Timm8a1, Tjp3, Tle3, Tm2d2, Tmem163, Tmem215, Tmem229b, Tmem254, Tmtc4,
Tnfrsf9, Tph2, Trim37, Trmt112-ps2, Trp53inp2, Trpm5, Trpv6, Tsga10, Tssc4, Ttc39a, Tusc1, Ube2a, Ube3c, Uck2, Uckl1, Ucn3, Vstm2l, Wsb2, Xpot, Rad51, Xrcc6, Yif1b, Zfp367, Zfp696

Study: GSE156774
